WR-216174
Homo sapiens, Enrichr library LINCS L1000 Chem Pert Consensus Sigs

Set type: genes differentially expressed after treatment with a drug or compound
Resource: https://maayanlab.cloud/sigcom-lincs/#/Download

Up-regulated or higher (241):
ABCC1, ABHD4, ACKR3, ACVR2A, AHNAK, AIM2, AKR1B10, AKR1C1, AKR1C2, AKR1C3, ALDH1A1, ALG13, AMIGO2, ANKRD10, ANPEP, ARHGEF2, ARMCX1, ASNS, ATF4, ATP2B1, BAG3, BASP1, BAZ1A, BTG1, CA12,
CCDC59, CCNL1, CD40, CD55, CDKN1A, CEBPB, CEMIP, CHFR, CHI3L2, CHORDC1, CHST15, CHST2, CLDN10, CST3, CTSH, CTSL, CUX1, CYB5R2, DAPK1, DDIT4, DDX3X, DICER1, DLK1, DNAJB6, DNAJB9,
DPYSL2, DRAM1, DSE, DST, DUSP5, EDEM1, EDN3, EGLN3, EIF2AK3, EIF5, ENPP2, EPS8, EXT1, FADS1, FCGRT, FKBP1B, FMO5, FOSL1, FTH1, FXYD3, G6PD, GAB2, GAREM1, GCH1, GCLM,
GDI2, GLRX, GNAQ, GRK5, GULP1, HERC1, HERPUD1, HIVEP1, HLA-DOB, HMOX1, HNMT, HNRNPA1, HSP90B1, HSPA1A, HSPA2, HSPA5, HSPA6, HSPA8, HSPH1, HTATIP2, HYOU1, ID1, IDO1, IL1R1, INSIG1,
IRS2, ISG20, KBTBD11, KCNE4, KDM3A, KDM6A, KDM7A, KLF4, KLF7, KRT18, LDB2, LHFPL2, LPAR1, LRP12, LRRC1, LYPD3, MAN2A1, MAP7, MAPK13, MAPK6, MAST4, MBOAT7, MDFIC, MED13L, MID1,
MKNK1, MME, MPZL2, MS4A6A, MSRB1, MSX1, MT1M, MTCL1, MUC5B, MYBPC1, MYO1E, NDFIP1, NFIL3, NNMT, NQO1, NR2C1, NTS, NUPR1, OSER1, P2RY14, P3H2, PELI1, PENK, PFDN4, PGD,
PIR, PLIN2, PLK2, POPDC3, PPP1R15A, PPP2R5E, PRKD3, PROCR, PSAP, PSD3, PTK2, PTPRE, RAB32, RAC2, RAD23B, RBM39, RBM7, REV3L, REXO2, RIN2, RNH1, RSRC2, RUBCNL, RUFY3, RUNX1,
RXRA, RYR1, S100P, SCD, SCGB1D2, SCGB2A1, SCGB2A2, SENP6, SERPINA1, SGK1, SIAH2, SIK1, SLC16A1, SLC25A6, SLC2A1, SLC31A2, SLC33A1, SLC38A1, SLC7A11, SLCO4A1, SMAP1, SNCAIP, SPINT2, SPOCK1, SPRED2,
SREK1, STAT6, STC2, STEAP3, SYNJ2, SYT1, TALDO1, TASOR2, TBC1D9, TBL1X, TBX3, TCF4, TFF3, TFRC, TGFBI, TGIF1, TIPARP, TMEM14A, TNPO1, TPBG, TPD52L1, TRAF5, TRIB3, TRIM2, TULP4,
TXN, TXNRD1, TYMP, UBR4, UGDH, USP3, VEGFA, WASHC4, WDFY3, WSB2, XBP1, YBX3, ZCCHC8, ZDHHC17, ZNF423, ZNF516

Down-regulated or lower (247):
A2M AAMDC ABHD11 ACTA2 ACTG2 ADD1 ADD3 ADH1B AEBP1 AFM ALDH5A1 ALG8 AOC3 APOD APOLD1 AQP1 AREG ARG1 ARHGAP15 ARHGDIB ARHGEF40 ARL6IP5 ATP10B ATP5IF1 ATP5ME
ATP6V1D BAHCC1 BCHE BHLHE41 BLNK BPHL BST2 BUD23 C7 CALD1 CASP2 CBR4 CCDC85B CCL20 CCL21 CCL5 CCN1 CCNB2 CCNF CD244 CD81 CD96 CDH6 CDKN1B CDKN2A
CEACAM8 CENPU CHCHD7 CHEK1 CHP1 CHST12 CIDEA CLDN3 CLIP2 CLU CNN1 CNP CPT2 CRIP2 CSRP2 CST7 CTPS1 CTSO CTSS CTSV CTSW CXADR CYBB CYCS CYFIP2
CYP3A5 DCAF7 DCT DCXR DDX60 DEFA4 DEFB1 DEGS1 DHRS11 DSP E2F2 ECHS1 EIF1AY EIF5A ELF3 ERAP2 F2R FBLN5 FBXO11 FGFR3 FLRT3 FMO2 GALNT11 GGCT GNAS
GPM6A GPM6B GPR171 GPRC5B GREM1 GSTK1 GTF2I GUK1 HERC5 HIP1 HLA-DQA1 HMMR HNRNPL HOPX ID4 IFI6 IFIT1 IFIT2 IFIT3 IGF2BP3 IGLL1 IKZF1 IL1RN IL7R INAVA
INPP4B IQGAP2 JUP KAT2B KCNJ16 KDM5D KIAA0319L KLHL27 KLRK1 LARS2 LCN2 LGALS3BP LGALS4 LMOD1 LPL LRRC17 LRRN3 LSP1 LUM LYPLA1 MCAM MCM4 MDH2 MGP MXRA7
MYBL1 MYH10 NCAM1 NDUFA5 NDUFS6 NDUFS8 NFIB NPIPB3 NPTX1 NR2F1 NUTF2 NVL OASL OLFM4 PBLD PCK1 PCYOX1 PDZK1IP1 PEBP1 PECR PFKL PHLDA1 PKIG PLN PODXL
POLD2 POLR2J POMZP3 PRDX2 PROM1 PTGDS PTGER2 PTGS2 QDPR REEP1 RFC2 RGS1 RNF128 RNF167 RPS4Y1 RRM1 RRP8 RSAD2 S100A7 S100A8 SART1 SDC4 SEMA3A SF3A3 SFRP1
SHCBP1 SHMT1 SLBP SLC4A1 SLCO1B3 SLPI SMARCD3 SORBS1 SORL1 SPAG1 SPAG16 SPARC SPINK1 SPINK2 SPOCK2 SRI SRPX SSBP1 STK10 STUB1 TACC3 TAF9B TBC1D31 TBX2 TECR
TESC TGFBR2 TIMP4 TLN1 TMEM106B TMEM255A TMEM45A TMOD1 TPSAB1 TPSB2 TRIM14 TSPAN12 TSPAN8 TUBB2B TXNIP TYRP1 UBE2G2 UGT2B28 USP18 WFDC1 WLS WT1
